CPC006 THP1 6H-BRD-K73261812-10.0
Homo sapiens, Enrichr library LINCS L1000 Chem Pert

Set type: genes differentially expressed after treatment with a drug or compound
Resource: https://clue.io/

Up-regulated or higher (109):
- AASS (aminoadipate-semialdehyde synthase)
- ABCB6 (ATP binding cassette subfamily B member 6 (LAN blood group))
- ABI2 (abl interactor 2)
- ACAA2 (acetyl-CoA acyltransferase 2)
- ACAT2 (acetyl-CoA acetyltransferase 2)
- ACTG1 (actin gamma 1)
- ADCY2 (adenylate cyclase 2)
- ADCYAP1 (adenylate cyclase activating polypeptide 1)
- ADH5 (alcohol dehydrogenase 5 (class III), chi polypeptide)
- ADRB3 (adrenoceptor beta 3)
- AKAP13 (A-kinase anchoring protein 13)
- ALOX5AP (arachidonate 5-lipoxygenase activating protein)
- AP3S2 (adaptor related protein complex 3 subunit sigma 2)
- APLNR (apelin receptor)
- APOE (apolipoprotein E)
- APOOL (apolipoprotein O like)
- ARHGEF6 (Rac/Cdc42 guanine nucleotide exchange factor 6)
- ASB4 (ankyrin repeat and SOCS box containing 4)
- ASRGL1 (asparaginase and isoaspartyl peptidase 1)
- ATN1 (atrophin 1)
- ATP11B (ATPase phospholipid transporting 11B (putative))
- ATP6V0A1 (ATPase H+ transporting V0 subunit a1)
- ATP6V0C (ATPase H+ transporting V0 subunit c)
- BRD3OS (BRD3 opposite strand)
- BTD (biotinidase)
- BUB1 (BUB1 mitotic checkpoint serine/threonine kinase)
- C2CD2L (C2CD2 like)
- C2CD5 (C2 calcium dependent domain containing 5)
- C2orf68 (chromosome 2 open reading frame 68)
- CA4 (carbonic anhydrase 4)
- CBLL1 (Cbl proto-oncogene like 1)
- CCL25 (C-C motif chemokine ligand 25)
- CCND2 (cyclin D2)
- CDC14A (cell division cycle 14A)
- CDH3 (cadherin 3)
- CEP68 (centrosomal protein 68)
- CFH (complement factor H)
- CHN1 (chimerin 1)
- CIB2 (calcium and integrin binding family member 2)
- CLCN4 (Cl-/H+ antiporter 4)
- CLU (clusterin)
- CMAS (cytidine monophosphate N-acetylneuraminic acid synthetase)
- COPZ1 (coat protein complex I subunit zeta 1)
- CREB1 (cAMP responsive element binding protein 1)
- CRYGB (crystallin gamma B)
- CTDNEP1 (CTD nuclear envelope phosphatase 1)
- CYBB (cytochrome b-245 beta chain)
- DAP (death associated protein)
- DAPK1 (death associated protein kinase 1)
- DNAJC6 (DnaJ heat shock protein family (Hsp40) member C6)
- DPM2 (dolichyl-phosphate mannosyltransferase subunit 2, regulatory)
- DYNC1LI2 (dynein cytoplasmic 1 light intermediate chain 2)
- EFR3B (EFR3 homolog B)
- EIF2B3 (eukaryotic translation initiation factor 2B subunit gamma)
- ELP3 (elongator acetyltransferase complex subunit 3)
- ENSA (endosulfine alpha)
- EPS8 (EGFR pathway substrate 8, signaling adaptor)
- FBXL12 (F-box and leucine rich repeat protein 12)
- FOXRED2 (FAD dependent oxidoreductase domain containing 2)
- GPER1 (G protein-coupled estrogen receptor 1)
- GRID2 (glutamate ionotropic receptor delta type subunit 2)
- GRM5 (glutamate metabotropic receptor 5)
- GYS1 (glycogen synthase 1)
- H2BC8 (H2B clustered histone 8)
- HDAC6 (histone deacetylase 6)
- HK1 (hexokinase 1)
- HLF (HLF transcription factor, PAR bZIP family member)
- HOXB8 (homeobox B8)
- IDUA (alpha-L-iduronidase)
- ITGA10 (integrin subunit alpha 10)
- ITGB3 (integrin subunit beta 3)
- KRT5 (keratin 5)
- LSM14A (LSM14A mRNA processing body assembly factor)
- MAGI1 (membrane associated guanylate kinase, WW and PDZ domain containing 1)
- MAGOHB (mago homolog B, exon junction complex subunit)
- MAPKBP1 (mitogen-activated protein kinase binding protein 1)
- MARS1 (methionyl-tRNA synthetase 1)
- MIA2 (MIA SH3 domain ER export factor 2)
- NPBWR2 (neuropeptides B and W receptor 2)
- NPHP4 (nephrocystin 4)
- NPRL2 (NPR2 like, GATOR1 complex subunit)
- NPRL3 (NPR3 like, GATOR1 complex subunit)
- NR2F6 (nuclear receptor subfamily 2 group F member 6)
- NR3C1 (nuclear receptor subfamily 3 group C member 1)
- NRF1 (nuclear respiratory factor 1)
- OR10J1 (olfactory receptor family 10 subfamily J member 1)
- OXA1L (OXA1L mitochondrial inner membrane insertase)
- PGAM1 (phosphoglycerate mutase 1)
- PKP3 (plakophilin 3)
- PMP22 (peripheral myelin protein 22)
- PMPCA (peptidase, mitochondrial processing subunit alpha)
- PNLIPRP2 (pancreatic lipase related protein 2 (gene/pseudogene))
- PPFIBP2 (PPFIB scaffold protein 2)
- PTGDR (prostaglandin D2 receptor)
- RARB (retinoic acid receptor beta)
- SLC25A13 (solute carrier family 25 member 13)
- SOS2 (SOS Ras/Rho guanine nucleotide exchange factor 2)
- ST3GAL6 (ST3 beta-galactoside alpha-2,3-sialyltransferase 6)
- TBC1D1 (TBC1 domain family member 1)
- TMEM50A (transmembrane protein 50A)
- TRIM13 (tripartite motif containing 13)
- TSKU (tsukushi, small leucine rich proteoglycan)
- UBQLN2 (ubiquilin 2)
- WASHC3 (WASH complex subunit 3)
- ZNF821 (zinc finger protein 821)
- ZNF83 (zinc finger protein 83)
- ZNF862 (zinc finger protein 862)
- ZNHIT2 (zinc finger HIT-type containing 2)
- ZWINT (ZW10 interacting kinetochore protein)

Down-regulated or lower (67):
ABCF1, ACRV1, ADGRB1, AGGF1, AHNAK, ANO1, ANO2, AQP1, ARHGAP28, ARHGAP33, ARHGAP35, ARL6IP4, ATP5MG, ATP6V1D, BAHD1, BAMBI, BATF, BLNK, BLOC1S1, BSPRY, C19orf53, CA12, CAPNS1, CAPRIN1, CBFA2T2,
CCNF, CCNT2, CD6, CDC45, CDK10, CIB2, CLCN4, COBLL1, CPNE6, CRISP3, CRK, CRYZL1, CYP1A1, DDR1, DSG2, EED, EML3, EN1, EPB41L1, ERBB2, ETV6, EYA2, FNBP1, FPGS, GABRE,
HADHB, HESX1, HFE, HLA-B, HNF4A, IDH2, KNL1, LMX1B, LPGAT1, NOTCH1, NREP, PFKL, PIP4K2B, RPL39L, RRS1, TLR8, TNIP1
